Organism: Homo sapiens
Source: Harmonizome dataset Tahoe Therapeutics Tahoe 100M Perturbation Atlas
Set type: drug perturbation
Association: gene-drug perturbation associations by differential expression of gene following drug perturbation
Measurement: gene expression by RNA-seq

Increased expression (100):
PLIN2, FN1, AKAP12, BNIP3, FTH1, SPARC, NAMPT, HSP90AB1, MYH9, LDHA, ABCA1, ENO1, SERPINE1, MKI67, ITGB1, CENPF, PABPC1, NPM1, YBX1, TOP2A, EIF1, ERRFI1, VCAN, B2M, MT2A,
BASP1, RPS12, ATP2B4, RPL3, HNRNPA1, MSN, STAT1, POTEF, MYL6, SYAP1, APLP2, RB1CC1, CSDE1, CCNL1, PTMA, PARP14, HIF1A, ANGPTL4, RPS3, EEF2, C3, UGCG, KLF7, EIF4G2, RPL4,
TPM3, THBS1, PCBP2, ANXA1, BZW1, RPS2, EIF4A1, SDC4, TPM4, ANLN, TXNIP, ADAR, SET, PHLDB2, OPTN, AHNAK, FLNB, ACTG1, SNX3, HECTD1, DSTN, ANXA5, RPS4X, EDIL3, EZR,
RPL37A, EIF4B, IFITM1, SFTPA2, RPL7, FAM13A, HSP90AA1, F2R, CKAP5, CTNNB1, SYNCRIP, SRRM2, SLC25A5, BCLAF1, MX1, KPNB1, CALD1, BCL9L, RTN4, PTPN12, ZMYND8, ITPR3, ITGAV, ENO2, COL1A2

Decreased expression (100):
FRMD4A, IQCJ-SCHIP1, SOD2, TRIO, KCNMA1, IER3, GAPDH, GLIS3, CDH13, HMGA2, AGAP1, PDE10A, GRIN2A, IGFBP3, COL6A3, HSPA5, VIM, INTS6, CADM1, MAGI2, IMMP2L, FRMPD4, TPT1, CD44, ZSWIM6,
PTPRK, ZFAND3, HDAC9, SDK1, SMYD3, DST, EGFR, EXT1, UBC, FNIP1, NDRG1, RAB7A, NEDD4L, ZCCHC7, DIAPH2, ZMIZ1, SLC35F3, AKT3, KYNU, HLA-B, NABP1, IL1RAPL1, CCBE1, RBMS3, COL5A1,
MACF1, GBE1, DLG1, AFF3, RPS24, TMEM132D, ATXN1, PPARD, ASPH, PAPPA, GNB1, NCKAP5, SMAD3, TNS3, TGFBI, ABI3BP, UBE2E2, TANC2, RAI14, FBXL7, SMURF2, TMSB10, SLC38A2, SPDYA, SAMD3,
QKI, HIVEP2, LPP, NHS, MLPH, PRELID2, ERBIN, MORF4L2, HLA-E, IARS1, IGF2BP2, PITPNC1, BNC2, FOXO3, NAV2, CANX, COL8A1, ADAM12, COL1A1, RUNX1, RPS27A, TBC1D22A, PRKCA, BACE2, MED13

Gene list: Mifepristone_SNU-423
Mifepristone perturbation in SNU-423 cell line (Tahoe Therapeutics)
